# CPC001 VCAP 6H-strophanthidin-10.0

Organism: Homo sapiens
Source: Enrichr library LINCS L1000 Chem Pert
Set type: genes differentially expressed after treatment with a drug or compound
Resource: https://clue.io/

Up-regulated or higher (20):
- ADRA1A (adrenoceptor alpha 1A)
- ANKRD12 (ankyrin repeat domain 12)
- ANP32A (acidic nuclear phosphoprotein 32 family member A)
- ATP2B1 (ATPase plasma membrane Ca2+ transporting 1)
- B9D2 (B9 domain containing 2)
- CA4 (carbonic anhydrase 4)
- CALU (calumenin)
- CEP72 (centrosomal protein 72)
- CHN2 (chimerin 2)
- CLN3 (CLN3 lysosomal/endosomal transmembrane protein, battenin)
- CNOT8 (CCR4-NOT transcription complex subunit 8)
- DBH (dopamine beta-hydroxylase)
- DDX4 (DEAD-box helicase 4)
- EXOG (exo/endonuclease G)
- HDAC6 (histone deacetylase 6)
- KCNK1 (potassium two pore domain channel subfamily K member 1)
- NEU2 (neuraminidase 2)
- NOX4 (NADPH oxidase 4)
- PPP1R17 (protein phosphatase 1 regulatory subunit 17)
- PTPRC (protein tyrosine phosphatase receptor type C)

Down-regulated or lower (29):
AFM, ALPG, BLOC1S1, CDC42BPA, DDX17, DKC1, DUSP7, FMO5, FUBP1, GYG2, HLA-DRA, HNRNPR, JMJD6, KAT7, KHDRBS3, LYRM1, NCAPD2, P2RY13, PRDM16, PRY, PSMG1, REEP4, SMNDC1, ULK2, ZNF586,
ZSCAN12, ZSCAN16, ZYX, ZZEF1
